Set: BRD-K26156776
Species: Homo sapiens
Database: Harmonizome dataset LINCS L1000 CMAP Chemical Perturbation Consensus Signatures
Set type: small molecule perturbation
Association: gene-small molecule associations by differential expression of gene following small molecule perturbation
Measurement: gene expression by L1000 assay

Increased expression (187):
FPGS, CLDN5, GREM2, LIN7C, MYL12B, NIP7, NDUFB5, NUP54, KRTAP1-1, C1D, HNF4A, G0S2, USP14, TRIAP1, PCDHGA10, PDSS2, TMEM106B, TAGLN, ACTL6A, AKIP1, OXSR1, ATRAID, BAALC, LYRM4, SCG5,
MAP1B, DNAJC24, RAB31, NREP, GABRA1, IGSF6, RPA3, SUCLG1, MPG, FERMT2, PHACTR2, PPP1CB, KCNC4, FPGT, HAND1, SNRPG, UBA2, TBCCD1, RMDN1, POU3F2, FGF7, SDC2, GLS, RFC4, FADD,
ICOS, CA11, KLHDC3, TIPRL, TRIM31, PROX1, COLEC11, TIA1, WSB1, F2RL3, COX7A1, MRPL2, SMYD3, EBAG9, PSMD9, SREK1IP1, ABAT, NEUROD1, TMEM260, CCDC90B, ICOSLG, CDK10, MRPL52, ST7L, SNAPC1,
MYL12A, PPP4C, DEK, GYPB, NDRG2, GINS2, CHD9, IGFBP7, SPIN1, CDH11, SLC10A3, GABRD, GMFB, B3GALT2, SNRPD1, SLC25A24, HTR2A, NRAS, CMC2, LSM6, RAB7A, CHGA, NSL1, MAD2L1, DUSP6,
PRR16, ADGRB3, GPR20, PKIG, NXT1, LYPLA1, INE1, CUL5, ATP13A3, FOLR3, KRT24, SDHC, RARA, HAT1, EXOSC9, TMX1, MAK16, EDIL3, SNRPN, MACROD1, VAPA, SCARB2, LAMTOR3, NCBP2, TFAM,
RALGDS, PCDHGA3, CDKN2AIP, WSB2, NHLRC2, FPR1, GPN3, FAAP24, LRRC40, SSB, HMGB2, ARSJ, CHRNG, WSCD2, AP5M1, LYRM2, COMMD8, HNMT, FABP1, MAIP1, IL24, THOC1, HCRTR2, TRMT5, PSRC1,
CALD1, ARPC1B, ACTR10, ERH, ABI1, TRA2B, HSBP1, OSGEPL1, SAMSN1, RNF138, RAB14, ETV3, SPEG, GRTP1, SNRPB2, PIBF1, PARL, TM4SF20, H2AZ1, ERO1A, TCEAL1, CCDC85B, DPY19L4, USF2, NR1D2,
FCER2, CCDC68, MMACHC, SOCS5, PCYOX1, AIMP1, TSPAN5, BUB3, SIRT5, LY6H, CDKN3, CAPZA2

Decreased expression (223):
IQGAP1, WNK1, TRIP12, UBAP2, HLA-F, FYCO1, ZNF609, MCM3AP, SEMA4A, DYNC1H1, HLA-C, PI15, NT5DC3, PCNT, GJC1, SLC7A1, ISG20, TTC21B, UBR4, ADGRG6, IL13RA1, OR12D2, TAP1, VCP, RAPGEF2,
PMEL, AFF1, ADAR, GPR143, FAF2, DUSP14, NFX1, IK, SCEL, BAMBI, XPO7, ECPAS, TSGA10, ARHGAP32, CNOT1, FOXJ3, HLA-B, KANK1, ADIPOR2, RRP1B, ORC1, BTG2, SCUBE2, BTNL2, ACACA,
IL18R1, CTNNBL1, PGM1, ALOX15B, BECN1, PSMB8, PRDM1, ENDOU, ZC3H4, TOP1, DHX57, KIF13B, DDX27, FGD6, PIK3R3, PRPF8, HLA-E, SORBS1, SLC47A1, PINK1, ZSCAN32, FOXJ2, MYOF, IL10RA, HUWE1,
GRK4, ZNF106, PDXDC1, SH3GL3, PARP4, ZC3HAV1, HNRNPA1, LRPAP1, IFIH1, SMARCC1, ZNF629, HLA-A, DHX8, KMT2A, HYOU1, FARP2, TCP1, PRDX6, RACK1, EFNA1, RARS1, APOL6, TDRD3, MX1, MTOR,
ADGRG1, MDC1, HTATSF1, AHNAK, ACTL8, KLHL18, CCT3, TRANK1, CRTC3, UPF3B, CLN3, EPRS1, FBXL7, RCL1, TBC1D9B, COPG1, SETD4, CHD7, TESK2, BACH2, MX2, RPAP1, TULP4, GYG2, ZC3H13,
AATF, ANGPTL4, JAK1, HECA, SLC26A6, CS, RASGRF1, NFRKB, SLC22A5, GLA, SIK1, CLTB, OSBP, CDK2, CAPN6, PRSS23, SCTR, SIK3, ZNF8, PPP1R7, EZH1, PIAS3, HDLBP, SETDB1, SFMBT1,
PSMD11, NUP98, MLANA, IL9, ZNF211, HERC2, ELP1, GPER1, SNRK, ZBTB5, SPATA2, MAN2B2, TRPC6, ZFC3H1, CADM3-AS1, ZBTB39, SAP18, STOM, ATF7IP, GFRA3, GM2A, BEAN1, ZBTB40, STAU1, LYST,
AARS1, FAM193A, MIA, PLEKHO2, FKBP11, MTMR3, EPHX3, KMO, C2CD2, ZNF506, C22orf46P, PLEKHA8P1, CATSPERB, ASMTL, IL2RG, RFX5, ZNF365, SNX27, BCL9, CORIN, POU3F1, PDZK1, CRY2, SEC61A2, TUBG1,
UBE4A, BTRC, ADPGK, LRBA, FTSJ3, NUP188, STRADA, ZNF516, TYR, IDE, PITPNA, GNRH1, AP3D1, HLA-G, HTR4, AQR, LZTS1, SEC16A, COBL, DNAI4, ZNF227, LARP1, ADAM28
